CPC009 PC3 6H-BRD-K38625260-10.0
Homo sapiens, Enrichr library LINCS L1000 Chem Pert

Set type: genes differentially expressed after treatment with a drug or compound
Resource: https://clue.io/

Up-regulated or higher (8):
APOE ASGR1 CCND1 INHBE ITCH KIF5C PAX8 TUBB6

Down-regulated or lower (8):
- HLA-DMA (major histocompatibility complex, class II, DM alpha)
- ZNF586 (zinc finger protein 586)
- LINC01565 (long independently transcribed non-coding RNA 1565)
- NUSAP1 (nucleolar and spindle associated protein 1)
- ADK (adenosine kinase)
- CTTN (cortactin)
- CREBBP (CREB binding lysine acetyltransferase)
- ASAP3 (ArfGAP with SH3 domain, ankyrin repeat and PH domain 3)
